# LJP006 MCF7 24H-ZSTK-474-1.11

Organism: Homo sapiens
Source: Enrichr library LINCS L1000 Chem Pert
Set type: genes differentially expressed after treatment with a drug or compound
Resource: https://clue.io/

Up-regulated or higher (73):
- ABCC5 (ATP binding cassette subfamily C member 5)
- AGR2 (anterior gradient 2, protein disulphide isomerase family member)
- ANXA4 (annexin A4)
- ATF3 (activating transcription factor 3)
- BNIP3L (BCL2 interacting protein 3 like)
- BTG1 (BTG anti-proliferation factor 1)
- BTG2 (BTG anti-proliferation factor 2)
- CCNG1 (cyclin G1)
- CCNG2 (cyclin G2)
- CD44 (CD44 molecule (IN blood group))
- CDK5RAP3 (CDK5 regulatory subunit associated protein 3)
- CEACAM6 (CEA cell adhesion molecule 6)
- CST3 (cystatin C)
- DHRS3 (dehydrogenase/reductase 3)
- DUSP1 (dual specificity phosphatase 1)
- EIF3L (eukaryotic translation initiation factor 3 subunit L)
- EIF4B (eukaryotic translation initiation factor 4B)
- ERBB2 (erb-b2 receptor tyrosine kinase 2)
- ERBB3 (erb-b2 receptor tyrosine kinase 3)
- FOXN3 (forkhead box N3)
- FOXO4 (forkhead box O4)
- FXYD3 (FXYD domain containing ion transport regulator 3)
- GADD45B (growth arrest and DNA damage inducible beta)
- GRB7 (growth factor receptor bound protein 7)
- HBP1 (HMG-box transcription factor 1)
- HLA-E (major histocompatibility complex, class I, E)
- HMOX1 (heme oxygenase 1)
- HSD17B11 (hydroxysteroid 17-beta dehydrogenase 11)
- IER5 (immediate early response 5)
- IFITM1 (interferon induced transmembrane protein 1)
- IFITM3 (interferon induced transmembrane protein 3)
- IGBP1 (immunoglobulin binding protein 1)
- IRS2 (insulin receptor substrate 2)
- KCNMA1 (potassium calcium-activated channel subfamily M alpha 1)
- KDM3A (lysine demethylase 3A)
- LETMD1 (LETM1 domain containing 1)
- MAFB (MAF bZIP transcription factor B)
- MBTPS1 (membrane bound transcription factor peptidase, site 1)
- MMP7 (matrix metallopeptidase 7)
- MTMR11 (myotubularin related protein 11)
- MTUS1 (microtubule associated scaffold protein 1)
- MXI1 (MAX interactor 1, dimerization protein)
- NDRG1 (N-myc downstream regulated 1)
- NEAT1 (nuclear paraspeckle assembly transcript 1)
- NOP53 (NOP53 ribosome biogenesis factor)
- OPHN1 (oligophrenin 1)
- PAN2 (poly(A) specific ribonuclease subunit PAN2)
- PIK3IP1 (phosphoinositide-3-kinase interacting protein 1)
- PLK2 (polo like kinase 2)
- PNRC1 (proline rich nuclear receptor coactivator 1)
- RB1CC1 (RB1 inducible coiled-coil 1)
- RFX5 (regulatory factor X5)
- SAT1 (spermidine/spermine N1-acetyltransferase 1)
- SDCBP (syndecan binding protein)
- SELENOP (selenoprotein P)
- SGK1 (serum/glucocorticoid regulated kinase 1)
- SLC38A2 (solute carrier family 38 member 2)
- SNHG32 (small nucleolar RNA host gene 32)
- SOCS2 (suppressor of cytokine signaling 2)
- SOX4 (SRY-box transcription factor 4)
- SPATA20 (spermatogenesis associated 20)
- SULT1A1 (sulfotransferase family 1A member 1)
- SULT1A2 (sulfotransferase family 1A member 2)
- TMT1A (thiol methyltransferase 1A)
- TOMM20 (translocase of outer mitochondrial membrane 20)
- TPP1 (tripeptidyl peptidase 1)
- TRD (T cell receptor delta locus)
- TRDV3 (T cell receptor delta variable 3)
- TXNIP (thioredoxin interacting protein)
- WDR45 (WD repeat domain 45)
- XIST (X inactive specific transcript)
- ZFP36L1 (ZFP36 like 1 zinc finger CCCH-type)
- ZHX2 (zinc fingers and homeoboxes 2)

Down-regulated or lower (37):
PHGDH, TUBB6, TUBB2A, PSMD14, ODC1, GRWD1, LRRN3, H2AX, TUBA4A, NFIB, ACSL1, ACOT7, FABP5, THBS1, CDC25A, GINS2, RRM1, NOLC1, FEN1, CSE1L, LPL, PBX3, DTL, MELK, TFRC,
EREG, BRCA1, PHLDA2, PSAT1, PNP, RRM2, PEG10, FGFR2, DHCR7, CDC42, ACLY, DHCR24
